BRD-K26018295
Homo sapiens, Harmonizome dataset LINCS L1000 CMAP Chemical Perturbation Consensus Signatures

Set type: small molecule perturbation
Association: gene-small molecule associations by differential expression of gene following small molecule perturbation
Measurement: gene expression by L1000 assay

Increased expression (279):
UQCR10 STAMBP APTX UQCR11 PIGL TIAM2 CSTF1 SUPT4H1 DERA MRPS11 MRPL46 SLC25A12 IQCH MRPL40 XPA DET1 TTC12 RPAIN FOXF1 WRNIP1 NIT2 AKR7A2 NRIP2 ZNF770 ZNF484
SAXO6 RTCB HSD17B11 PRIM1 FRK MYOM2 POLQ CCDC121 ZNF804A OXLD1 ATP5ME GNLY OGFOD3 FAABTP NDUFB8 UPK1A MRPL20 ATP5PO QTGAL HFE TMEM144 PTRH2 DSN1 FAM204A CNOT2
IFT74 EMC9 TXNDC15 CASP1 PRR5 CLEC7A VPS35 BMP2K NUP42 POLR3B NIPSNAP3B KCNAB1 CDH10 DPM3 RTF2 ZNF652 ADPGK WASHC3 CDADC1 TZMP1 IL1B IQCB1 SECTM1 LDB3 PKDREJ
STEEP1 CHN2 ING4 TEX10 FPR2 NOC3L CLEC4E ATP1B4 IFT46 NUP37 CORIN CA4 RIMS1 SPOCK3 RFPL1S ABCC9 TRMT2B VDAC3 C1orf21 PTPRO PYROXD1 TBC1D30 HOXC5 RBX1 SNAPC5
THYN1 TAF13 SLC5A12 ZNF140 IFT27 H2AC8 GRM3 CETN2 RAD51B NFE2L2 MCM6 PAGE4 NME6 FGF13 FERRY3 MRPL22 GTPBP10 ANAPC13 ORC5 NEB IGF2BP3 MEIS2 CSF3R PIN4 SLC35E3
FAM186A LOC100130331 TRIP4 TAS2R8 CDC45 GOLGA6A GEMIN6 IL37 YARS2 ATP5MG PLBD1 UNG SEC14L5 B9D1 HSPBAP1 TTC1 NUDT2 THOC5 OLAH BTBD8 RAD51AP1 REG1B HUS1 PTGS2 MRPL52
H4C1 SQOR DGKG MOG MAGOHB LYRM9 ATXN7L1 LPAR1 TP53TG1 ASB8 NDUFA9 ATOX1 DYNLRB1 GZMA KCNJ2 PALB2 FABP6 PPCDC SPATA7 STAG1 CNTN5 FCGR3B XPO4 PWP1 FARS2
PLN POU4F2 ZMYM1 ADIRF PSMB10 TCF21 FNTA MCAT NANOG SOX15 GABRA2 DHRS7B VPS50 TMEM11 CNKSR2 ELOB PTPRD OR7E24 PTPRN2 CCDC82 ANO3 POF1B PCLO MRPL11 TMEM106C
OGN TMEM268 PID1 RBM48 THAP7 CASP5 PRPH2 PARP16 CADM1 MCTP2 AP3S2 LLPH AJAP1 ATRAID NOL11 CFLAR HEXA STON1 PRF1 TMEM62 COA3 KARS1 AGO4 CCNB2 RBMX2
CHEK2 UTF1 CD244 NIF3L1 PSME3IP1 SEC22A IL13RA1 P2RY14 TARBP2 GSAP RBFA ATF1 PPP4R3B SLC35A5 PARPBP ZFAND6 CEP290 NUP85 UMPS PDE10A HEMK1 LAGE3 TRPM3 FGFR3 FANCI
PKD2L2 NALF1 SPRYD7 TMEM186 ZNF234 SLC22A11 NUP107 CENPQ EIF2B3 ENTPD1 NFE2 IFNA14 RNF125 CYP2B6 B3GALT5 RMI1 DEFB126 CASP4 MCF2L2 HTR4 REG1A STRADA JHY TEAD1 SMIM2
TAPBPL BCL2A1 DAPP1 SLC5A4

Decreased expression (216):
GLI3, ATP1A1, LTA, GRAMD2B, LINC01963, STXBP1, BRPF1, PYGL, ABTB2, PLOD3, YES1, RELA, SLC43A3, RAB3D, CDK5R1, RBCK1, DAG1, EHD4, HTATIP2, SF3B4, CLIP2, CSNK2A1, PER1, KATNIP, IQCE,
ARSD, TYK2, RAB14, PRSS53, TNIK, MEN1, SLAMF1, DBNDD1, MAPK1IP1L, LMNA, EPB41L2, NAV2, CBS, TTC3, FEZ1, RASA3, CHST3, GSPT1, PIP4K2B, KTN1, PPA1, MARCHF6, ITGB2, ENTREP1, THEMIS2,
GPX3, UBL3, VAMP7, CBL, PKM, RHOBTB3, RNMT, PPP1R13L, ASAP3, BBC3, TRAF4, FAM168B, NUDT3, LAPTM5, LZTS3, EIF2AK3, SLC7A5, CD81, CS, ATRN, SUSD6, ARFIP2, PNPLA6, GSR, MAVS,
CIZ1, DNM1, CD70, TOMM20, SLC7A1, RHOG, ASXL1, PGAP6, SOCS1, AP1S2, BICRA, MLXIPL, PDGFB, RALGDS, DDX11, EIF4H, ATP13A2, NEDD9, RRBP1, TENM4, ETFB, RGS6, NR4A2, VPS13D, ERMP1,
OXTR, MTDH, LSS, SEC14L1, SF3B1, SQSTM1, SERPINE1, NAPA, ZNF862, CTSD, SOX10, HECTD3, SCARB1, MAPKAPK2, SRPX, PRR14, TATDN2, GPR107, CEMIP2, ATP2B2, PRAF2, YKT6, CDC50A, MAFK, MYH10,
TADA3, SLC35C1, PHF11, NPPA, ERICH1, ATP6V0A4, SF3B2, WDR1, TM7SF2, PHLPP1, CRTAP, SLC67A1, CRYAB, NUP62, EPHA1, UBAP2L, TRAK2, LRRC8E, ADAM15, INPPL1, TRAK1, IPO7, LIG1, ELK1, SIPA1,
NONO, ABCB4, EFHD1, SBF1, CWC25, ZFP36, HTR1D, MARK2, ESRRA, CASR, RNF31, ALDOA, ADAM5, TANC2, CC2D1A, TBC1D4, MAP2K1, SNRNP200, PLXNB1, CELSR2, YBX1, GALNT10, ASB6, HUWE1, RALBP1,
DPP3, GPC1, KDM1A, IRS2, DEFB1, PCSK7, KIDINS220, RCAN1, KCTD12, GTF3C5, MOCS1, CDKN1A, SETD5, STX10, EIF4G2, CHST7, PLEKHM2, HP, SMARCA5, PLOD1, FOXN3, SNAI1, GABBR2, PMPCA, NPC1,
RAB17, HNRNPUL2, PBX3, PEA15, SAV1, ENTPD6, CLCNKB, SSRP1, SLC1A5, GLDC, BCL7A, APH1A, HABP2, SPTAN1, NR0B2, EIF4G1
